Organism: Homo sapiens
Source: Enrichr library RummaGEO DrugPerturbations 2025
Set type: genes differentially expressed after treatment with a drug or compound
Resource: https://rummageo.com/

Up-regulated or higher (1097):
TMEM52, SERTAD2, HIPK2, RGL2, GARIN5A, TMEM106B, ITPR3, SAMD9L, PRDM10, PSMB9, APH1B, SEPTIN8, EDARADD, TRIM32, ACSF2, ABHD13, TAFA5, LDLRAD4, TAF8, ZNF107, PHF21B, CAMK2N1, MDM4, KLHL6, CT45A10,
TRIM66, SNTB1, GZMK, CYBRD1, RYR3, MFNG, RENBP, GGA2, ATP1A3, GPT2, GBP4, HEMK1, MZB1, RHPN1, HSF4, FA2H, CLEC20A, PCDHGA6, TGFA, RNFT2, BCORL1, CCRL2, TRERF1, TCF7L2, RIMKLA,
NPIPB6, ZNF783, ARFGEF2, FBXL4, HRNR, MTCL1, NHLRC3, CASD1, PDGFA, AMN, ZFY, ZMYM2, PRRT4, SGPL1, RASGRP2, PIK3CA, KCNK6, AARS1, AKAP12, SSH2, CREG1, IRS2, TMEM170A, PRAME, RGS16,
WARS1, KIAA1671, KANSL1, IKZF2, ARL17B, ZBTB6, BLVRA, RAP2C, DRD4, SYK, ZBTB4, CDK13, KIF20B, CTSF, GPIHBP1, BRSK1, ITIH3, NADK, ARHGEF25, FAM234B, SRCIN1, TNFAIP3, PMAIP1, FAM219B, DDX56,
AMIGO1, EBF1, AEBP1, ZKSCAN5, RASAL1, TERF2, SESN2, KIF21B, CD58, TYW2, LAMB1, UXS1, DBH, ZNF831, TMSB4Y, BLNK, IFT140, POMT1, TMEM181, FGD4, GCC1, UQCC2, PRKD2, NYNRIN, LAMP3,
KCNMB3, NAV1, SLC9A7, N4BP3, PERCC1, CCDC78, OAS2, DYRK3, SYNE1, RIPOR1, MYB, AGAP1, FOXL1, PIK3AP1, ITGA5, RNF216, LMLN, ANOS1, ARSK, TTC7A, TWNK, CRACD, LDLRAD3, GFOD1, DOCK9,
PPM1E, SETDB2, KCTD17, ACE, TXNIP, MFSD6L, RAG1, RHOH, TP53I3, PAGE4, TUBE1, SLC35D1, MCAM, TACR1, PITPNM2, WDR41, PTGDR, KLHL3, PTMS, PIGU, TUBGCP3, CHAC1, KIRREL2, PGA4, SPINT2,
GATAD1, PCBP4, ELOA2, SERPINE2, AVL9, TMIE, LMNA, HAPSTR1, GLMP, GFI1, RAG2, IPMK, HDAC6, RCAN1, COL1A2, HLA-DOA, CNNM2, MYO5C, ARRDC4, ERN1, RAB3GAP1, MICALL2, CD82, BLTP3A, ASS1,
APOBEC3G, TSPAN33, C22orf23, HLA-F, CALCOCO1, RHOBTB1, MT1H, RAB22A, SMTN, SORBS1, EVC, FLCN, GP6, PCOLCE2, CCDC88C, MARS1, MILR1, PALS2, HIP1R, GK5, LRRC4B, ATE1, EXTL1, ZNF512B, PER2,
C17orf113, C2CD2L, PLEKHG4B, CRIM1, CD24, RP1L1, LPAR2, DLK2, SUGP2, BCAR3, SP4, KDM6B, SEC14L3, ANKRD42, TMEM156, CTC1, HACE1, MYH10, HLA-DRB3, ADPRHL1, FOXK1, WDFY2, MAGED4B, CD274, TSPAN8,
CBFA2T2, NLRP11, VWCE, CCZ1B, TP53INP2, ID4, DNMBP, RIMS3, AGPAT3, DTX3L, APOL2, LPIN2, GOLGA8B, PLIN3, PPFIA3, MTMR3, CSF2RB, FPGT-TNNI3K, ADGRG5, RBM38, EXTL2, UTRN, ARHGEF7, MAN2A2, ZFAND4,
MAFA, LHX2, HPS4, DNAJB2, VLDLR, ARGLU1, TGFB1I1, COL20A1, KLHDC4, PHF8, QSOX2, MYLK, CFAP44, LAMB4, GABPB2, ARVCF, PHYHD1, ULK2, KIAA0040, TMEM128, PLEKHA8, UTY, LLGL1, PPP1R18, CALML6,
ARL16, ASAP1, YARS1, ZNF549, CCP110, UMAD1, ZNF618, ERCC5, TRANK1, EVC2, BCL2L1, HYDIN, HECTD3, ZNF518A, OSR2, HSBP1L1, OPTN, GPX7, BTRC, PHYH, AS3MT, PBXIP1, COL11A2, TNFRSF14, GCSAM,
ASH1L, PLEKHF2, GRIK5, FAM110A, CT45A5, PCSK7, SRSF8, TBC1D20, KIFC2, PRR5, EMC10, IQSEC1, SLC25A51, CACNA2D3, AJUBA, AP5Z1, KLF12, FOXO1, DBNL, PDPR, GUSB, PMEPA1, TTR, DSG1, TMIGD2,
LAIR2, CYTH2, SIDT1, PLCG2, FLT4, CNOT12, CEBPB, SPINT1, SPTY2D1, ENO3, DAAM1, EIF2AK1, RBCK1, ISM1, WSB1, ALDH5A1, GPRIN1, IFIT3, FER, CPAMD8, SOX7, DECR2, RASSF9, SLC25A37, DAGLB,
LAIR1, GID8, RANBP3L, AVPI1, ARRB1, COL9A3, DIP2C, ZSWIM8, OSBPL1A, TRIM2, PNMA1, NT5C3A, SUCO, HYCC2, PCBD2, DHRS2, PTGER2, L3MBTL1, ZCCHC14, DPF3, MAPK8IP3, SOX4, UBE2H, PPFIA4, GADD45A,
LRP11, RPS6KL1, STARD5, FLOT1, FAM241A, PSPH, PURB, BBS2, PRG2, SAMD10, PAQR6, ATP10D, EFCAB13, NPC1L1, ESR1, DNHD1, AHDC1, FAN1, CPT1B, GNG13, SYTL1, FBXL3, KDM4C, ARHGAP23, SYVN1,
KCNJ2, STK36, CTPS2, MRM2, NXPH3, POLM, ITGBL1, NXN, RETREG1, PRKAR1B, LRRC17, MARCHF8, TMEM255B, PDE4B, VGF, USP48, ZNF316, PARP9, KDM5B, DCT, ASL, RCBTB1, TUBB8B, RTN2, ZNF217,
PPP1R3B, VEGFA, PLCH2, GPR160, AGO3, HLA-DMB, CCM2L, MYH3, OPALIN, SLC2A5, MCHR1, MDGA1, NOD1, GLTP, TAF9, ANKRD10, ZNF81, OTUD4, AK8, RGS8, CHST7, MXD1, SARS1, TIFA, NHSL1,
CLDN15, HLA-DRA, TMPRSS6, SOCS4, NLK, ETV6, SKIL, ACBD7, ZNF274, SRRD, SOCS2, UNC13B, ZNF417, GGA1, CD4, TOR1B, COL5A1, BBS1, LRRC37A2, PRAF2, USP38, DENND5B, CCDC186, ELOVL2, COMMD3-BMI1,
DUSP12, TPM2, DNAAF9, SATB2, B4GALT1, HS3ST3B1, MSR1, GAS6, SLC8B1, LGALS8, RUFY2, MFAP3, LNX1, STAP1, ZNF254, DMAP1, ZDHHC24, ZNF681, CECR2, BTAF1, RIMKLB, ARHGAP24, WIPF1, CERS4, RNF213,
CLDN12, NAB1, SEC14L2, SLC7A11, ZBTB18, MSL2, MUC5B, CMTR2, OCLN, PLEKHA2, NOMO3, NPHP3, VTI1A, STC2, RIC1, RRAGD, ARHGAP15, PARP15, HPS3, CIAO3, TSC22D3, TRPM2, CYTH3, CLASP1, NNT,
TRAF6, LFNG, DDX3Y, DDHD2, CYSTM1, CLK3, VPS54, SORL1, TBL1Y, RFX2, NCKAP1L, PNPLA7, MDM2, NUP42, RAD17, CHD6, PXDN, CDH10, MLXIP, GCH1, GOLGA2, CAMKV, SHMT2, BBS9, XIAP,
MPP7, KHNYN, ARHGEF10, IGLL1, PARP14, EDA, RBM5, NIBAN3, NADSYN1, CRAMP1, LRRC53, KLHL12, DUSP6, TCL1A, ZNF75A, ETV5, USP20, DACT1, SOBP, PHF21A, LTBP4, LGR5, GTPBP2, IFNAR1, INTS6,
TCERG1L, NLRP6, SH2D3A, CHRNA1, PHEX, APOBEC3C, SUSD6, WNK4, LRRC8C, CUL4A, HIBADH, PNKD, BCL11B, RCOR3, CPT1A, NHLRC1, SNX29, ULBP1, RALGPS1, CBFA2T3, OGT, EXOC8, PIK3CG, NRN1, MAD1L1,
DDIT4, ZNF554, MYO10, KBTBD2, HLA-DRB4, PCDHB14, SRL, DNAAF3, ZEB1, MYEF2, GPR155, ZMIZ2, SEL1L, IL16, WIPI2, IRF4, MEF2A, CASK, SV2A, TMOD2, PPP2R3B, CEP104, NRTN, AGBL1, SMAD1,
NBPF12, SH2D4B, CAMTA2, NEDD4, ZMYM5, DPF1, ZNF772, STX4, MPPED2, APOL6, DIP2A, SLC35E3, NFIA, ATF5, PKN3, MPP2, ZNF561, IFIT1, NT5C2, ACOT9, RBAK-RBAKDN, VPS8, TBL1X, MAGED4, PAG1,
SLC43A1, PTPRE, RHOV, JMJD7-PLA2G4B, SLC48A1, FAM193B, GFRA1, ERGIC1, CHST2, PPP4R3A, CPLANE1, SLC6A6, MRNIP, SMOC2, CXCR4, ZNF805, FANCE, SFMBT2, ZBTB37, NADK2, MCF2L2, DSCAM, ELFN2, GARS1, MYCBP2,
CHRNB4, USP49, MAP1LC3B, ZNF43, GAS7, KLHL18, EFHC1, UGT2B7, CCDC154, MTHFD2, RCSD1, SGSM1, STK38, HOXB3, LIG4, ODAPH, CD9, CYP2R1, ST3GAL5, NCALD, C1GALT1, ELMO1, FRRS1, STAT2, NCOA7,
SLC41A1, IFIT2, FTCD, BRD2, MPV17L, TFIP11, WWC3, ZNF185, RNF144B, BICDL1, ADNP2, SMCR8, SNX32, NFATC4, EML2, UVSSA, ZNF548, GNA13, ZNF841, CDCA7L, LZTS2, NKAIN4, DOK3, WNT9A, UNC13D,
SLC6A9, ABCA1, VSIG10L, MISP, DNAH10, SPMIP4, CCNL2, AP1G2, MXI1, TMEM25, EDEM1, CPPED1, CHFR, AOC3, TEF, JMY, ERCC4, SYT12, CDK20, PRR20G, DISC1, PMS2, ZBTB21, ZNF827, ZC3H6,
ATF7IP, KANK2, TGOLN2, LONP1, RRBP1, VPREB3, XKR6, DOP1B, RNF41, KLHL7, CDC42BPA, CLTC, RIPK1, COA1, DUSP16, SPRING1, SH2D5, TMEM63C, ITGA6, GSDMB, IL17RB, RPL22L1, ADARB2, ZNF726, RNF215,
MANBA, DPEP1, ZNG1A, AVPR2, AIMP2, CRYBG1, PRKCA, NIPA1, CADPS2, OSBPL3, ADAMTS17, CMTM8, TFDP2, UTP25, VPREB1, ZFYVE26, LRIG2, TRAF3IP2, DOP1A, TNRC6C, NLRC5, PTPRU, LONP2, TSC1, HAGHL,
BCL6B, TMEM263, SLC25A42, GDF15, CD84, CEP250, YBX2, NXPE3, TYSND1, HUS1, USP9Y, ZNF799, DMXL2, SUN1, DDIT3, NPIPA9, CBX4, HERC5, CROT, CLSTN3, DDR1, DTNBP1, TAPBPL, ZNF844, ADGRB2,
DOCK10, SULF2, RFK, PRKCI, WDR19, ZNF260, NUDCD3, PLCL2, SPDYE2B, SIN3B, BHLHE40, TMEM18, ZMAT3, SMAD7, ZNF585B, ZNF571, NFE2L1, RASA4B, TSPAN9, POU2AF1, CARS1, HRK, PCDHGA4, FERMT2, MT1X,
MTMR1, GAS2L2, BHLHE23, GNL3L, ATP8B2, TRIM6-TRIM34, NRDE2, UNC13A, MTHFD1L, PTEN, MSI2, SLC25A35, KLHL24, STX16, ALDH2, ATXN1L, MYO18B, ZDHHC11B, CHST12, TLE6, COX19, HLA-DRB1, RAD51D, ERAP2, ANKS1A,
PARP10, GPER1, TMED4, ASPHD2, EMP2, OBSCN, ATP6V1A, TRIB3, MAML2, RNF187, ERLIN1, GRAP, TRAPPC10, PCNX1, RAPGEF3, ANXA6, H1-0, BACH2, OPN3, F2RL3, PRKCZ, WBP1L, LRIG1, RGPD1, KBTBD11,
KLHDC7B, APLP1, DMXL1, CEP120, CARMIL2, ACOT2, NAT16, FOXP1, C1D, GRIPAP1, JADE3, SPRY1, DNAH1, AK4, SIRT2, GRAMD1C, GSTM2, RAB30, FLII, SBF2, PGBD5, NSD1, ETS1, CDC42EP1, CBLN2,
TPMT, NPY, KDM5D, TRMT6, ZNF595, PARP6, PM20D1, CCDC7, ESAM, ATOSA, COXFA4L2, GLI3, TMEM225B, FAM227A, RAPGEF5, CYP2W1, PTPRF, XXYLT1, STK24, SLC3A2, KDM4A, ZFAND3, SEC31B, NFIX, FECH,
IL17RA, ARFGAP1, CT45A1, C3orf52, SNRK, CD79B, SCN4A, MARCHF3, SLC25A12, TRIM47, ARHGEF39, GNG7, ST8SIA4, GRAMD1B, CYP26C1, PTX4, LEMD2, PCDHA4, HERPUD1, MDFI, REV3L, DOK7, FNBP1, CDC42BPB, PDE1B,
IQCE, TMEM63A, KLHL33, RABGAP1, NSG1, GUCY1A1, EML6, RASA2, COBL, POLH, ARSG, SYNRG, ZNF587, SYNGAP1, CDS2, HERC3, JDP2, PSAT1, PGM2L1, S1PR3, SPTBN1, AAR2, GKN1, FCRLA, ERMP1,
ACTR8, ZNF608, ENOSF1, ZFYVE1, PPP1R15A, INHBE, LRRC8D, LZTFL1, BTG1, MYO1D, VPS13D, AFF3, MKRN3, H3Y2, PCDH10, LTBP3, PDGFRA, MUC20, P2RX7, GPSM2, TMEM131L, ZIM3, EME2, ZNF266, GPLD1,
CTIF, KATNAL2, TEP1, ANKRD30B, RHD, CYP2D7, KCNJ12, PABPC1L, NEIL1, FSD1, CIITA, PLCG1, ENDOV, NBPF1, NBPF10, NEK4, SYNE3, ODF2, MACROD1, PRMT2, TP53INP1, ZBTB26, ENPP2, DGKA, OVCH2,
NPIPB15, RHBDD1, TRIM22, BTG2, RASL10B, TADA2B, MIER1, MCTP2, STMN3, TLE4, ABCB4, PPP1R1B, APCDD1, CBARP, P4HTM, RANBP6, KDM1B, ALPK3, GTF2H4, CD52, ATF7IP2, METRN

Down-regulated or lower (667):
CSNK1G3, TAF1B, HMGCS1, SFPQ, GATA6, DAB2, MRPL3, MCM4, MMP1, TJP2, GRB10, CCT6A, SNX25, RASGRP1, PTTG1, PLXND1, PKM, PDGFD, MFAP3L, CTSB, MLC1, PRDX2, ZC3H18, CYTIP, LRIG3,
MRPL37, VPS25, RRM2, WDR1, ARHGEF11, TSPAN12, LRRFIP2, ZNF32, EEF1G, DHRS7, DARS2, PLA2G4A, CORO1C, FGFBP2, TMEM109, HEXB, PLEK, XRCC5, MYO3A, HCLS1, CCN2, SAP30, RPL7A, MPP3, MAGEF1,
NLGN4X, SLFN13, PLCB2, TMEM123, BTBD6, CYFIP1, KIF20A, PAN3, NUP62, TTC39C, ZNF239, BANK1, STEAP3, NOL11, CCDC69, EVI2A, NCAPG, NELFCD, PGRMC1, WLS, DENND6B, MAP2K1, C1orf226, FOSL2, CLU,
C1orf53, GOT2, CAMSAP2, NCAM1, LONRF1, ZNF222, YBX1, ANXA2, INSIG1, SEPTIN6, EYA4, MRPL39, NSMAF, HOXA9, COX4I1, DSE, CRMP1, TRHDE, MSH2, GOLM1, SQLE, SLC16A3, FCGRT, ASGR2, PRKCE,
GINS4, ARHGAP32, GREM1, ZNF320, STOM, SEMA3A, CDC6, VDAC3, ZNF275, TPBG, TRIM72, ADGRA3, ANGPTL2, PLEKHA5, UGDH, PLSCR4, RNASET2, CGAS, HSPA4L, GRID1, TPM4, PPIB, CSE1L, MCUB, RFC2,
GLG1, TBC1D14, FBXO38, CTNNB1, CMTM3, DNAJB6, ACSL3, MMP14, HSPA8, PDIA4, PDGFRB, CDH2, CYTH1, CDCA5, SNX18, HVCN1, CELF2, NCK2, SESN1, WASF3, CYP51A1, TES, AKR7A2, SNCA, APLP2,
SOCS6, PFDN4, TOX4, SLC16A2, BATF, ZNF197, SNX10, GRSF1, SHTN1, SPTLC2, C5orf63, HFE, DCLK2, ARF6, ANPEP, RTL8C, ZNF711, ADCY8, CDX2, MYO1E, TMX2, POPDC1, FDFT1, C1QBP, RAB2A,
LDHA, SRPK3, MUSK, EIF3D, DPYSL3, GNAZ, BCHE, CTXN1, CD96, HSD17B12, HSPB7, C11orf21, AMIGO2, SEPTIN11, PABPC4L, ZDHHC2, RTL8A, BHLHE41, DLST, DPP10, FUT4, SPARC, DHFR, FKBP5, NKX3-1,
STIP1, HDAC2, AGO4, PAICS, RGPD2, AURKB, KHDRBS3, HSPA5, TRIB2, RTCB, PCDHGA5, CAMKK1, ASIC2, EFCC1, TUBA1A, LRIG1, ASAH2B, SEPSECS, ADCY7, PBDC1, C1orf115, FAM53B, CD99, RAB9B, REEP3,
SREBF2, FSTL5, OR2W3, MOB3B, GINS2, MCMBP, BMPR1A, HSPA1B, BUB1, ZNF311, CHD1L, NRBP1, BEX3, ERBB2, CYB5R3, PRDX4, STAC, MTAP, PTPN6, PSMD2, MYL12B, PAWR, GNAQ, GPR150, SOX11,
MICU3, CRTAP, SLC8A3, SAR1A, ABR, LCMT2, ZNF488, LMO4, DGAT2L6, PALM2AKAP2, MEIS1, UBE2D2, MAP3K20, BCL2, BCAT1, HLX, HOXA10, PCYT2, CTSC, GNG11, LTBP1, CCT7, NDUFS5, TSPAN7, TENM3,
ACOT7, CORO2B, VAT1L, TBC1D9, SOWAHD, SLC39A1, P2RY1, HNF4G, ZNF423, HMGA1, PFKFB3, TSPYL4, FAM78A, RFLNB, MCM7, EFR3A, ACTR1A, ADCY6, WWC2, KLRF2, WWC1, KIAA0930, RFC5, SLC19A2, MCM3,
STK38L, EMILIN1, ANGPT1, NCAPG2, ZCCHC2, NUDCD1, ENO1, ESYT2, MAP7D1, CLEC9A, FOXA1, KIRREL1, FCGR1A, DGKI, ACO2, CPEB2, HNRNPAB, KLRC4-KLRK1, NKX6-1, SLC7A3, TBC1D1, CNKSR3, PRMT6, EXT1, ANGPTL6,
SNX30, MAP10, KLRC3, PAX6, BCL2L11, MAGEH1, PGK1, SARAF, LPXN, DSC3, ARPP21, PDE7A, GPR176, ELAPOR2, HOXA7, SEL1L3, CSNK1A1, SFTPA2, ANKRD27, FOCAD, LAS1L, RCC1, TRIO, ISG20, EGLN3,
AKR1C3, PLEKHO1, SATB1, ETS2, ATP1A4, NCAPD3, COPS6, HSPH1, PPP2R5C, SAMHD1, GLYR1, SNX22, MRC2, LMO2, MEGF9, CACNB4, GRPEL2, TCF24, SSH3, TMBIM1, IRF8, GABRA3, NLRP3, DHCR24, PTPRR,
TPI1, MEGF10, NUDT12, PTGER4, TRIP13, SURF4, PBX3, RAB15, LGALS1, VEGFC, ASAP2, EIF3G, LGI2, CBR1, HMGXB3, SLC9B2, SLC44A1, ELOVL5, TOP1MT, NCS1, MELK, SH2D2A, STON1, TASL, BMP4,
IMP4, FAR2, DPT, CHRAC1, PYDC1, LCP2, CD22, FAHD2B, CCT5, IMPA2, MMP16, CPNE1, TUBG2, IRAG2, PDIA3, ANKS6, SRPRA, LDLR, TUBB6, CTSZ, MSH6, EMB, MICAL1, TLR1, CSRP2,
AIF1, YWHAQ, NKX2-3, URAD, NUP62CL, IMPDH2, DOK6, HDAC9, ZYX, ST8SIA2, NARS2, MID2, HOXA3, ALG8, RNF11, PKIA, BST2, EI24, GINS3, CFH, S100A11, SCD, HNRNPLL, IL1RN, MCM5,
GYPC, RUNX2, PDGFC, TLR10, GAS2L3, UPK3A, UBA2, MPC1, NIBAN2, FUT8, ELL3, CDKN2C, HTR1F, IL17RC, MAD2L1, PITPNC1, LPAR1, LY6E, NONO, PCDH8, LAMP5, HMGCR, QPRT, FAM216A, SNX7,
KLRK1, GSC, ACLY, SGCB, SCN5A, ABCA2, RELB, AAMP, HS6ST2, SFXN1, BACC1, LY86, NFATC2, PSMD1, C8orf88, CENPX, PLXNB2, TFAP2A, PARVG, MGAT5B, PCDHGC3, RNF130, CYRIA, MDFIC, CDK14,
P4HB, MYO1B, SDC2, TXNRD1, DTNA, FADS2, TRMT11, SORD, ULK1, ICMT, SND1, ABHD4, ZNF35, RAB34, CCT3, PGM2, BCL6, GNAI1, GTF3A, CLEC1B, ARHGAP9, SLC29A1, CAMK2D, LSP1, LPCAT1,
MSMO1, ENPP4, ELOVL6, BMF, GSPT2, PABPC1, ARPC2, PTPN12, PCDHB16, CD48, UBE2F, RASD2, TXNDC5, HDGFL3, HENMT1, ENC1, ARID5B, PPP3CC, SIGMAR1, MAP3K21, ECM1, RCN1, ALCAM, PAX9, TTC9,
MINPP1, TFDP1, IQCJ-SCHIP1, SPATA20, MACROH2A1, PPID, ITM2C, COTL1, SLITRK4, SOAT1, C8orf82, ZNF496, LYN, MTDH, FMOD, KNSTRN, EGF, RRM1, MRTO4, SFXN4, DTL, CHML, TBX18, ACCS, DCBLD1,
HOMER2, FAM111B, MCCC1, PUDP, PRMT5, RIN3, FAM81A, CTNND1, CHURC1-FNTB, UNG, IDH2, CLEC11A, HOXA4, SLC20A2, PPIE, EMP1, PIP5K1B, ADRB2, CCNA2, TCF7, DTD1, TMC8, DSG2, HNRNPUL2, KARS1,
PRKACB, MGAT5, DHX9, SMAP1, CLIC4, CERK, SPOCK3, REC8, ZC2HC1A, EMID1, PRPS2, IGSF3, SLC27A2, JAZF1, MEF2C, PTTG1IP, CASP1, PON2, GJD3, POLR1B, RCOR1, MELTF, ADAM10, NCOR2, CATSPER1,
TRAM1, RNF217, GSTP1, MARCKS, IL21R, TUFM, MAP3K1, RBBP7, PTK2B, HSH2D, CCNA1, KLF3, ARRB2, HSPB1, KLF9, ANKLE1, SHISA3, PPIC, RTL3, IFITM2, MARCKSL1, FES, ARHGEF3, PKNOX1, GALNT2,
EIF4A1, PRIM1, ERICH2, MAP9, MAPRE2, CMPK1, NOL4L, APOBEC3B, POMC, SLC39A14, TRIM59, SOAT2, MTMR2, SRGN, BID, CAP1, AHSA1

Gene list: GSE169152 3 V 7 IBRUTINIB HUMAN
Study: GSE169152
